Silenced gene: EOLA2
Species: Homo sapiens
Database: CM4AI KOLF21J CRISPRi Gene Perturbation Atlas, Harmonizome

Up-regulated genes (248):
ANKS4B, CLNK, OR4M2, ALYREF, HCLS1, KCNJ4, SLC36A2, SSU72, PPDPFL, GDF7, CFAP52, SLC9A3, PDYN, SAG, SPINK8, AKR1C2, PTGIR, RHEX, KLF2, ZNF222, BLNK, PDE7B, SSTR1, ALDH3B1, PRSS36,
WNT16, HAL, BHLHE40, TNFSF4, SACK1A, FRYL, NAT16, TTPA, TEX48, HHLA2, KLK15, NAPRT, P3H1, WNT3A, RFX1, CD69, ZCCHC12, SPMIP9, TAF7L, TCEA3, GMFG, LBHD1, LRRC74A, SLC6A2, DDN,
SOX18, C3orf80, CD22, POGZ, TAS2R46, CTSS, ZNF616, VGLL4, KL, MEFV, LYL1, CLIC4, OR2B6, CXCL16, OR10G3, H2AC25, ZNF471, ADGRG1, ADRB1, GABRR2, NPPC, ALLC, MEGF10-DT, SLFN11, CELA3B,
CERKL, TMEM117, LMOD3, FERMT3, NEIL2, IL17D, C19orf67, ITGB7, LRRC49, ANKRD52, GYPB, LTN1, TMEM130, CXCR5, PRR29, F2RL3, MYO1G, GSTM5, ADRB2, SYT5, UBL7, CMTM1, CXCL2, LOC102724877, TMEM151A,
NPC2, GPR61, CD226, SDR9C7, CBY2, LRRC61, MEIOB, SPRTN, PRRX1, S100A2, PSG8, KCNH4, SLC16A11, C16orf90, PMF1, ZC3H11D, SPAG8, SLFN12L, CACNG3, THSD8, GALNT15, C1orf141, LRRC26, PRSS33, HECTD3,
SLAIN2, ZNF837, CABP4, OR7D2, IRX4, TPRX1, C6orf58, ZNF497, FAM204A, LY96, LCNL1, MT1A, TTC24, TEX19, PCDHGA8, NOX1, HTR1E, NRGN, MAG, P2RY11, APOH, EXO5, FIMP1, PPP1R3A, NT5C1B,
CLCF1, CELA2A, OR7C1, AOC1, SKOR2, RNASE6, NKX6-1, SLC19A3, PWWP3A, ACRBP, PRSS38, C15orf40, AGAP2, MED26, MAGEB17, LUZP1, CHAF1A, NR1I3, FAM151A, GOLGA8A, C9orf152, CTRL, GJB4, AKR1B15, LOC124901449,
ZC3HAV1L, ERF, FBLN7, MYH15, MYH3, CX3CL1, SGPP2, TRIM39, PNLIPRP2, TRAF3IP3, DCUN1D3, SPNS2, C6orf118, PAGE2B, TUT1, SPINK9, IRF9, LYPD6, CACNG2, PCP4L1, SPATA31C1, ALDH1A1, RORC, GPR85, TNNI1,
SMPD1, ATP5PF, PLA2G2C, VN1R1, TMPRSS11A, HPD, CAVIN1, MCRIP2, C9orf57, DRP2, IRF8, DIO3, GJB3, PSG2, FAM90A26, LOC124903372, KCNJ16, GPER1, KRT86, NFKBID, CCR8, KCNE1, ZNF84, FLI1, POTEJ,
LRTM3, EGFL6, PIM1, OTOA, SLC26A5, GP1BA, COL15A1, INSL3, CPA2, ACD, POM121L2, TIGD1, SERPINB2, IQUB, KIF2B, GREP1, NMUR2, HBQ1, CCL25, AIPL1, UBE2NL, TMCO5A, SPHK1
